Organism: Homo sapiens
Source: Harmonizome dataset Tahoe Therapeutics Tahoe 100M Perturbation Atlas
Set type: drug perturbation
Association: gene-drug perturbation associations by differential expression of gene following drug perturbation
Measurement: gene expression by RNA-seq

Increased expression (100):
- MDM2 (MDM2 proto-oncogene)
- GOLGA4 (golgin A4)
- SOX6 (SRY-box transcription factor 6)
- ERO1A (endoplasmic reticulum oxidoreductase 1 alpha)
- ZNF292 (zinc finger protein 292)
- GBE1 (1,4-alpha-glucan branching enzyme 1)
- RBPJ (recombination signal binding protein for immunoglobulin kappa J region)
- CRIM1 (cysteine rich transmembrane BMP regulator 1)
- PDGFC (platelet derived growth factor C)
- EIF4A2 (eukaryotic translation initiation factor 4A2)
- ITGB1 (integrin subunit beta 1)
- MSI2 (musashi RNA binding protein 2)
- EEF1A1 (eukaryotic translation elongation factor 1 alpha 1)
- ADAM10 (ADAM metallopeptidase domain 10)
- DSCAM (DS cell adhesion molecule)
- PICALM (phosphatidylinositol binding clathrin assembly protein)
- CAMTA1 (calmodulin binding transcription activator 1)
- FLNB (filamin B)
- HSP90AB1 (heat shock protein 90 alpha family class B member 1)
- EML4 (EMAP like 4)
- NFAT5 (nuclear factor of activated T cells 5)
- SSBP2 (single stranded DNA binding protein 2)
- EVI5 (ecotropic viral integration site 5)
- HNRNPA1 (heterogeneous nuclear ribonucleoprotein A1)
- PPP3CA (protein phosphatase 3 catalytic subunit alpha)
- PCBP2 (poly(rC) binding protein 2)
- ZEB1 (zinc finger E-box binding homeobox 1)
- ASCC3 (activating signal cointegrator 1 complex subunit 3)
- NUP58 (nucleoporin 58)
- DLG1 (discs large MAGUK scaffold protein 1)
- OGA (O-GlcNAcase)
- KDM6A (lysine demethylase 6A)
- NBAS (NBAS subunit of NRZ tethering complex)
- ANKRD12 (ankyrin repeat domain 12)
- ADAM9 (ADAM metallopeptidase domain 9)
- CCNL1 (cyclin L1)
- NAMPT (nicotinamide phosphoribosyltransferase)
- UBA6 (ubiquitin like modifier activating enzyme 6)
- PABPC1 (poly(A) binding protein cytoplasmic 1)
- BIRC6 (baculoviral IAP repeat containing 6)
- PGK1 (phosphoglycerate kinase 1)
- GLS2 (glutaminase 2)
- HIVEP2 (HIVEP zinc finger 2)
- SBF2 (SET binding factor 2)
- AKAP9 (A-kinase anchoring protein 9)
- ENO1 (enolase 1)
- KDM3A (lysine demethylase 3A)
- CD47 (CD47 molecule)
- ENO2 (enolase 2)
- KDM4C (lysine demethylase 4C)
- HELZ (helicase with zinc finger)
- EZR (ezrin)
- TGFBR3 (transforming growth factor beta receptor 3)
- TMSB4X (thymosin beta 4 X-linked)
- ACTG1 (actin gamma 1)
- MYL6 (myosin light chain 6)
- CDC73 (cell division cycle 73)
- ELOVL5 (ELOVL fatty acid elongase 5)
- QKI (QKI, KH domain containing RNA binding)
- ROCK1 (Rho associated coiled-coil containing protein kinase 1)
- YAP1 (Yes1 associated transcriptional regulator)
- KMT2E (lysine methyltransferase 2E (inactive))
- WSB1 (WD repeat and SOCS box containing 1)
- ZMYM2 (zinc finger MYM-type containing 2)
- MON2 (MON2 regulator of endosome-to-Golgi trafficking)
- PUM2 (pumilio RNA binding family member 2)
- CNOT6L (CCR4-NOT transcription complex subunit 6 like)
- RBMS3 (RNA binding motif single stranded interacting protein 3)
- NPM1 (nucleophosmin 1)
- PTBP2 (polypyrimidine tract binding protein 2)
- PRELID2 (PRELI domain containing 2)
- FAT1 (FAT atypical cadherin 1)
- UBR5 (ubiquitin protein ligase E3 component n-recognin 5)
- ZFAND3 (zinc finger AN1-type containing 3)
- DDB2 (damage specific DNA binding protein 2)
- PPP2R2A (protein phosphatase 2 regulatory subunit Balpha)
- EEF2 (eukaryotic translation elongation factor 2)
- EIF4B (eukaryotic translation initiation factor 4B)
- FAM13A (family with sequence similarity 13 member A)
- RBM39 (RNA binding motif protein 39)
- TJP1 (tight junction protein 1)
- ECT2 (epithelial cell transforming 2)
- LPP (LIM domain containing preferred translocation partner in lipoma)
- GPHN (gephyrin)
- COG5 (component of oligomeric golgi complex 5)
- HSPA9 (heat shock protein family A (Hsp70) member 9)
- DYRK1A (dual specificity tyrosine phosphorylation regulated kinase 1A)
- TXNIP (thioredoxin interacting protein)
- UBE2D3 (ubiquitin conjugating enzyme E2 D3)
- SREBF2 (sterol regulatory element binding transcription factor 2)
- SREK1 (splicing regulatory glutamic acid and lysine rich protein 1)
- GNPDA1 (glucosamine-6-phosphate deaminase 1)
- SEC23A (SEC23 homolog A, COPII component)
- RNMT (RNA guanine-7 methyltransferase)
- P4HA1 (prolyl 4-hydroxylase subunit alpha 1)
- PTK2 (protein tyrosine kinase 2)
- FXR1 (FMR1 autosomal homolog 1)
- WDR43 (WD repeat domain 43)
- HSP90AA1 (heat shock protein 90 alpha family class A member 1)
- YTHDC1 (YTH N6-methyladenosine RNA binding protein C1)

Decreased expression (100):
- GAPDH (glyceraldehyde-3-phosphate dehydrogenase)
- FOXP1 (forkhead box P1)
- EGFR (epidermal growth factor receptor)
- PKM (pyruvate kinase M1/2)
- GLI3 (GLI family zinc finger 3)
- PDE4D (phosphodiesterase 4D)
- NFE2L2 (NFE2 like bZIP transcription factor 2)
- CCND1 (cyclin D1)
- CPED1 (cadherin like and PC-esterase domain containing 1)
- ENOX1 (ecto-NOX disulfide-thiol exchanger 1)
- TNFRSF11B (TNF receptor superfamily member 11b)
- MKI67 (marker of proliferation Ki-67)
- BMP10 (bone morphogenetic protein 10)
- CENPF (centromere protein F)
- ZMYND8 (zinc finger MYND-type containing 8)
- SLC38A2 (solute carrier family 38 member 2)
- TOP2A (DNA topoisomerase II alpha)
- ZBTB20 (zinc finger and BTB domain containing 20)
- NPAS2 (neuronal PAS domain protein 2)
- OSMR (oncostatin M receptor)
- NAV2 (neuron navigator 2)
- MTAP (methylthioadenosine phosphorylase)
- ARL6IP1 (ARL6 interacting reticulophagy regulator 1)
- SLC7A1 (solute carrier family 7 member 1)
- RPS24 (ribosomal protein S24)
- PRG2 (proteoglycan 2, pro eosinophil major basic protein)
- PDE7B (phosphodiesterase 7B)
- CYB5B (cytochrome b5 type B)
- CENPE (centromere protein E)
- SPRY4 (sprouty RTK signaling antagonist 4)
- STAU2 (staufen double-stranded RNA binding protein 2)
- TBCA (tubulin folding cofactor A)
- ALDH1A2 (aldehyde dehydrogenase 1 family member A2)
- HSPA5 (heat shock protein family A (Hsp70) member 5)
- EIF4G3 (eukaryotic translation initiation factor 4 gamma 3)
- RPS23 (ribosomal protein S23)
- VCL (vinculin)
- ASPM (assembly factor for spindle microtubules)
- SCLT1 (sodium channel and clathrin linker 1)
- ZNF438 (zinc finger protein 438)
- GLI2 (GLI family zinc finger 2)
- SLC7A11 (solute carrier family 7 member 11)
- PKP4 (plakophilin 4)
- ONECUT2 (one cut homeobox 2)
- TACC2 (transforming acidic coiled-coil containing protein 2)
- RPL32 (ribosomal protein L32)
- TPT1 (tumor protein, translationally-controlled 1)
- EIF2S2 (eukaryotic translation initiation factor 2 subunit beta)
- PARD3B (par-3 family cell polarity regulator beta)
- TPX2 (TPX2 microtubule nucleation factor)
- S100A4 (S100 calcium binding protein A4)
- COMMD10 (COMM domain containing 10)
- PRH1 (proline rich protein HaeIII subfamily 1)
- HJURP (Holliday junction recognition protein)
- TAS2R14 (taste 2 receptor member 14)
- TMSB10 (thymosin beta 10)
- WARS1 (tryptophanyl-tRNA synthetase 1)
- AGPAT3 (1-acylglycerol-3-phosphate O-acyltransferase 3)
- RIGI (RNA sensor RIG-I)
- UGGT2 (UDP-glucose glycoprotein glucosyltransferase 2)
- BPTF (bromodomain PHD finger transcription factor)
- S100A6 (S100 calcium binding protein A6)
- LOC102724023 (glutamine amidotransferase class 1 domain containing 3B)
- MYO5C (myosin VC)
- DOCK3 (dedicator of cytokinesis 3)
- ADNP (activity dependent neuroprotector homeobox)
- CKAP2 (cytoskeleton associated protein 2)
- RPL12 (ribosomal protein L12)
- RPLP1 (ribosomal protein lateral stalk subunit P1)
- HMGB1 (high mobility group box 1)
- KIF18B (kinesin family member 18B)
- ARL2BP (ARF like GTPase 2 binding protein)
- RPS5 (ribosomal protein S5)
- EHBP1 (EH domain binding protein 1)
- RPL31 (ribosomal protein L31)
- STXBP5 (syntaxin binding protein 5)
- FTL (ferritin light chain)
- RPL8 (ribosomal protein L8)
- YWHAB (tyrosine 3-monooxygenase/tryptophan 5-monooxygenase activation protein beta)
- GNB1 (G protein subunit beta 1)
- NOP56 (NOP56 ribonucleoprotein)
- ST13 (ST13 Hsp70 interacting protein)
- LRRC7 (leucine rich repeat containing 7)
- GALNT5 (polypeptide N-acetylgalactosaminyltransferase 5)
- BICD1 (BICD cargo adaptor 1)
- SCMH1 (Scm polycomb group protein homolog 1)
- PRDX2 (peroxiredoxin 2)
- CMSS1 (cms1 ribosomal small subunit homolog)
- R3HDM1 (R3H domain containing 1)
- BCAS3 (BCAS3 microtubule associated cell migration factor)
- KLF3 (KLF transcription factor 3)
- ENOSF1 (enolase superfamily member 1)
- CALM1 (calmodulin 1)
- SMC4 (structural maintenance of chromosomes 4)
- CUX1 (cut like homeobox 1)
- TBL1X (transducin beta like 1 X-linked)
- BBS9 (Bardet-Biedl syndrome 9)
- EXOC4 (exocyst complex component 4)
- TUBB (tubulin beta class I)
- IFITM1 (interferon induced transmembrane protein 1)

Gene list: Cytarabine (hydrochloride)_SNU-1
Cytarabine (hydrochloride) perturbation in SNU-1 cell line (Tahoe Therapeutics)
